Organism: Homo sapiens
Source: Enrichr library LINCS L1000 Chem Pert
Set type: genes differentially expressed after treatment with a drug or compound
Resource: https://clue.io/

Up-regulated or higher (167):
CNMD, CREM, ABAT, CACTIN, FGF8, FZD9, HMOX2, CALM3, DNAH3, GTPBP1, RBM6, POGLUT2, COPS8, TANC2, POU5F1P4, CASC3, HSD17B11, HLA-DQB2, CCKBR, ACTB, PMM2, DUSP22, ABCB6, ETV2, MVB12B,
ITGB3, PDE4A, NPBWR2, CCDC86, CUEDC1, BTF3P11, ARID4B, B4GALT4, DPT, ZNF593, PKP3, PTPRF, BBX, PNLIPRP2, FBXL6, NUP62, NR2F6, ARL4D, DDX52, ABR, ALDOB, OSGIN1, CDV3, C1QA, SORBS3,
CTNNA1, GTF2H2B, AMBP, AGAP2, CCND1, RETREG2, ATP9B, C2orf68, CYP3A43, PSMA7, CCL25, ITPR1, APEH, COX5A, EPS15L1, KCNJ12, PXMP2, AURKA, GNAI3, APBB2, EHD3, ESD, CD47, ADD2, RHO,
DST, CRAT, PPIA, STK10, DECR2, CACYBP, NR0B2, C1QB, ARFGAP1, CFAP410, CENPC, FERMT2, ECH1, ELOVL5, NR0B1, BNC2, PTPRC, ARF3, GPER1, APBB1, ANKRA2, COBL, DHRS12, HMG20B, DCAF6,
DENR, EMC6, DUSP26, EPOR, ELAC2, ELK1, NR3C1, CDH17, ART1, CPNE6, CYP2E1, CCR9, GYPA, CELSR3, CSHL1, PRPF40A, INE1, CCNA1, ATP1A1, CLEC16A, CNR1, HIGD1B, CNOT8, IFI44L, ZNF862,
VAV3, KRT84, ERG, TGFB2, CXCR4, NNT, GOLGB1, ARIH1, CLPX, UBR5, SPACA9, ZNF512B, CFH, ARHGAP15, APOE, TCP11L1, APBA1, VWA7, DMTN, ARHGEF15, PHGDH, ADAR, LRPAP1, CHRNG, PRSS53,
PLS1, PMPCA, C2CD5, STIMATE, USP22, CRISP1, CHRDL1, GNAI2, CBLL1, ARF6, ST3GAL6, MPC2, GULP1, CA14, PTK2B, TRIM13, AGRN

Down-regulated or lower (84):
- ICAM2 (intercellular adhesion molecule 2)
- H3-3B (H3.3 histone B)
- EXOSC2 (exosome component 2)
- AVPI1 (arginine vasopressin induced 1)
- ASS1 (argininosuccinate synthase 1)
- UBE2J1 (ubiquitin conjugating enzyme E2 J1)
- CNN3 (calponin 3)
- RAB11FIP2 (RAB11 family interacting protein 2)
- TRMT13 (tRNA methyltransferase 13)
- CCDC88A (coiled-coil and HOOK domain protein 88A)
- GRIA3 (glutamate ionotropic receptor AMPA type subunit 3)
- IFNA14 (interferon alpha 14)
- ANKLE2 (ankyrin repeat and LEM domain containing 2)
- HLA-DMA (major histocompatibility complex, class II, DM alpha)
- SMC4 (structural maintenance of chromosomes 4)
- RFX5 (regulatory factor X5)
- BCL6 (BCL6 transcription repressor)
- CTNNA2 (catenin alpha 2)
- HR44
- ATP6V0C (ATPase H+ transporting V0 subunit c)
- LINC01565 (long independently transcribed non-coding RNA 1565)
- CDHR5 (cadherin related family member 5)
- NRAS (NRAS proto-oncogene, GTPase)
- ADAM22 (ADAM metallopeptidase domain 22)
- KRT31 (keratin 31)
- CETP (cholesteryl ester transfer protein)
- HTR1D (5-hydroxytryptamine receptor 1D)
- ADAM12 (ADAM metallopeptidase domain 12)
- FBXL18 (F-box and leucine rich repeat protein 18)
- CCHCR1 (coiled-coil alpha-helical rod protein 1)
- NPRL3 (NPR3 like, GATOR1 complex subunit)
- POP4 (POP4 ribonuclease P/MRP subunit)
- CASK (calcium/calmodulin dependent serine protein kinase)
- DMAC2L (distal membrane arm assembly component 2 like)
- CISD1 (CDGSH iron sulfur domain 1)
- ASAP2 (ArfGAP with SH3 domain, ankyrin repeat and PH domain 2)
- DPYSL4 (dihydropyrimidinase like 4)
- DUSP4 (dual specificity phosphatase 4)
- AGFG2 (ArfGAP with FG repeats 2)
- GABRR2 (gamma-aminobutyric acid type A receptor subunit rho2)
- CHI3L2 (chitinase 3 like 2)
- TUBB6 (tubulin beta 6 class V)
- MACF1 (microtubule actin crosslinking factor 1)
- CACNA1I (calcium voltage-gated channel subunit alpha1 I)
- PLPP3 (phospholipid phosphatase 3)
- CTNNA3 (catenin alpha 3)
- COPE (coat protein complex I subunit epsilon)
- TXNL4B (thioredoxin like 4B)
- GABRE (gamma-aminobutyric acid type A receptor subunit epsilon)
- HROB (homologous recombination factor with OB-fold)
- ANKHD1 (ankyrin repeat and KH domain containing 1)
- ABHD6 (abhydrolase domain containing 6, acylglycerol lipase)
- CASKIN2 (CASK interacting protein 2)
- GRAMD4 (GRAM domain containing 4)
- JMJD6 (jumonji domain containing 6, arginine demethylase and lysine hydroxylase)
- HTT (huntingtin)
- FTSJ1 (FtsJ RNA 2'-O-methyltransferase 1)
- GABRQ (gamma-aminobutyric acid type A receptor subunit theta)
- MARS1 (methionyl-tRNA synthetase 1)
- TMEM161A (transmembrane protein 161A)
- DPP6 (dipeptidyl peptidase like 6)
- CHN2 (chimerin 2)
- ARHGAP25 (Rho GTPase activating protein 25)
- EHMT1 (euchromatic histone lysine methyltransferase 1)
- FAM171A1 (family with sequence similarity 171 member A1)
- ALX4 (ALX homeobox 4)
- ELP5 (elongator acetyltransferase complex subunit 5)
- PDIA5 (protein disulfide isomerase family A member 5)
- ATP6V1D (ATPase H+ transporting V1 subunit D)
- MOG (myelin oligodendrocyte glycoprotein)
- GLS (glutaminase)
- NUMA1 (nuclear mitotic apparatus protein 1)
- COX7C (cytochrome c oxidase subunit 7C)
- B3GAT3 (beta-1,3-glucuronyltransferase 3)
- BRD3 (bromodomain containing 3)
- IL15 (interleukin 15)
- DNAH17 (dynein axonemal heavy chain 17)
- ARL1 (ARF like GTPase 1)
- EXOSC4 (exosome component 4)
- EPHA2 (EPH receptor A2)
- FBXO28 (F-box protein 28)
- HBB (hemoglobin subunit beta)
- PDLIM1 (PDZ and LIM domain 1)
- TBC1D1 (TBC1 domain family member 1)

Set: CPC008 A375 6H-wortmannin-10.0
